Organism: Mus musculus
Source: Enrichr library HDSigDB Mouse 2021
Set type: gene signatures collected for Huntington's disease research
Resource: https://www.hdinhd.org/

Genes (51):
Abcg4, Adgrb2, Adgrl1, Agap2, Ahdc1, Ankrd17, Arhgef17, Arhgef4, Baiap2, Camk2a, Celsr2, Celsr3, Clec16a, Clstn1, Crtc1, Ermn, Fabp5, Fgfr3, Gpr107, Grb14, Grin1, Hk1, Iqsec3, Jph3, Kcnab2,
Lrrc59, Mapk8ip2, Mast2, Mras, Msmo1, Nat8l, Pacsin1, Pcdh1, Pip5k1c, Pitpnm3, Plekhg5, Plp1, Pou6f1, Prkcd, Rps2, Sema6b, Shank1, Snph, Spen, Srrm3, Tbkbp1, Tiam1, Tmeff2, Tmem151b, Tmem8b,
Zfta

Gene set: Genes Changed In Corpus Callosum Of BACHD Vs WT Mice PMID31015293
Study: PMID:31015293
